Organism: Homo sapiens
Source: Enrichr library RNAseq Automatic GEO Signatures Human
Set type: genes differentially expressed between conditions of a GEO RNA-seq study

Up-regulated or higher (250):
ELAVL3 FOXK2 SPATS2 CCNB1IP1 GNAO1 DHFR MTCL3 LMNB2 UBB ZBED4 LINC02210 INA ADGRL1 TMOD1 NIPSNAP1 MANEAL ORAI2 NUF2 GRIK5 CACNA1B CDC25A CDR2L TMEM169 TENM4 PAICS
PIMREG MEX3A KIF11 CPLX1 RET CDC6 KDM1A CENPU GATA3 MCM4 RNFT2 FEN1 CBX2 MCM10 TTBK1 KIFC1 PHOX2A GSE1 ATP1A3 NT5C3B TTL FARSA PCSK1N SMARCA4 MCM3
GOLGA2P7 LIN28B FAM163A C14orf132 NUP210 CPT1C CDCA5 SRRM3 CHRNB2 BUB1B CCNB1 C4orf50 NME1 NMNAT2 CIP2A STMN2 KNSTRN LLNLF-187D8.1 ZC3H8 TMEM132A MATCAP1 DBNDD1 CRMP1 OGDHL FOXM1
KNL1 SYT5 GJC1 EIF4EBP1 LRRC4B GOLM1 CHRM2 EEF2 SPTBN2 SALL4 MKI67 TUBB3 CKMT1B INCENP CCDC136 CLPB LDHB PYCR1 TROAP KCNC1 PHOX2B ARHGAP11A ZKSCAN2 PTPRN LAPTM4B
PTK7 SLC4A8 PHACTR3 WDHD1 MAP3K9 KIF18B MEIS3 DCAF7 KIF26A RP11-80H5.5 PRR11 TNR STRBP GPC2 CENPF NCAPG PDCD11 CKMT1A JPH4 PRC1 ECT2 CCT5 CEND1 BEX1 NSD2
E2F8 PHB2 MAP1B ZNF827 SCAMP5 ENAH CENPO FANCI HNRNPAB GNAS TOP2A HCN2 SCG3 ADGRB2 UBE2O EEF1A2 DCHS1 MLLT11 RPLP0 ZWINT CCT3 KIF4A DNM1 PPP1R14B NCAPH
UBE2C PPM1E CPLX2 MAP7D2 CDK5R2 RAC3 PIK3R2 RUNDC3A DPYSL4 RPS23 AMER3 CDCA2 KPNA2 NDRG4 DNMT3A NTS GNG4 SAPCD2 SLC25A39 STX1A CHEK1 HAND2 STMN3 GOT2 UBE2T
EPB41 CELSR3 CCT7 ZNF195 SNAP25 SMKR1 REEP2 EXO1 CBX1 RPL6 GREB1 IQGAP3 BCL7A TLCD3B UNC5C APBA2 PRDX2 GLB1L3 MSI2 POLR2D KIAA1549 GLB1L2 FASN GRK3 SEPTIN6
MELK PFAS CACNG7 CBX3 FBXO41 TTC9B GAL3ST3 NUSAP1 HASPIN UNC5B UNC13A JAKMIP1 KIAA1958 CENPE UCK2 CDKN3 PFKP DGKD KIF15 PLK1 PXDN KCNH2 SYP P2RX5 SMC4
ARMC6 HJURP GPRIN1 DBN1 RP3-403A15.5 F12 NCS1 JPT1 POLR3A TPX2 PHF21B BLM BSN BOP1 TRIP13 NME2 SPEG ADD2 RGS4 TCF3 MACROH2A2 MAZ PCLAF XKR7 RACK1

Down-regulated or lower (250):
A2M, ABCA2, ABCA6, ABCA8, ACOX2, ADAM33, ADGRF5, ADGRL4, ADH1C, AFAP1L2, AKAP19, ALDH1A1, ALDH3B1, ALDH6A1, ANG, ANGPTL7, AP003419.11, APOA1, APOD, AQP1, ARHGAP19, ARHGEF10, ARHGEF37, ASPA, ATP1A2,
AZGP1, BCAM, BCAS1, BHLHE22, BIRC7, C1S, CAB39L, CACNA2D4, CADM4, CAV1, CAV2, CAVIN2, CAVIN3, CCL14, CCND2, CD22, CD59, CD74, CD93, CDH19, CLDN19, CMTM5, COL15A1, COL1A2, COL21A1,
COL28A1, COL5A3, CPQ, CPXM2, CRYAB, CTSZ, CYBRD1, CYP4F24P, DHH, DMD, DUSP1, ECSCR, EEIG1, EGFL8, ENTHD1, EPS8L2, ERBB3, EXTL1, FA2H, FADS3, FAXDC2, FCGR2A, FGF1, FGF4, FMO2,
FOLH1, FOS, FRMD1, FXYD1, FXYD3, GAL3ST1, GAS7, GATM, GFRA1, GIMAP1-GIMAP5, GIMAP8, GJB1, GLDN, GPC3, GPIHBP1, GPR17, GPR37L1, GRB14, GSN, H1-9P, HEPH, HEPN1, HLA-B, HLA-DPA1, HLA-DRA,
HLA-DRB1, HLA-DRB3, HLA-E, HSD17B3, HSPB2-C11orf52, HSPG2, IFI27, IGSF11, IL16, IL17B, IL34, INF2, ITGA6, ITGB4, ITGB8, ITIH3, JUN, KANK1, KCNK12, KCNS3, KDR, KIAA1755, KLF2, KLK6, KRT14,
LAMA4, LAMB2, LCNL1, LGI4, LIMS2, LITAF, LMBRD1, LMTK1, LPL, LRRK2, LTBP4, MAG, MAL, MATN2, MBP, MDFIC, MEGF9, MET, MGLL, MIA, MIA-RAB4B, MLIP, MPZ, MT3, MTHFR,
MYH14, MYL9, NAV3, NBPF26, NCMAP, NDRG2, NKAIN2, NRBP2, NRN1, NTRK2, OR7E47P, P2RY12, PARP10, PDGFB, PDK4, PDPN, PDZD2, PER1, PI16, PKP2, PLAAT5, PLEKHA7, PLEKHB1, PLEKHG3, PLP1,
PLSCR4, PLXDC2, PLXNB3, PMP2, PMP22, POU3F1, PPP1R1A, PRDM16, PRELP, PRX, PTGDS, PTPRZ1, RARRES2, RASGEF1A, RELN, REM1, RHOJ, RIPK3, RNASE4, RP11-903H12.5, RREB1, RTKN, RXRG, S100A10, S100A6,
S100B, SACK1F, SAMHD1, SASH1, SAT1, SCN7A, SEC14L5, SECISBP2L, SELENOP, SEMA3B, SEMA4C, SERPINA5, SGCE, SH3TC2, SHH, SHISA4, SLC15A3, SLFN11, SLITRK2, SMCO3, SMTN, SNED1, SORBS1, SOX10, SOX13,
SOX17, SOX8, SPTBN5, ST6GALNAC2, SYNE3, TGFBR2, TIE1, TIMP3, TINAGL1, TMBIM1, TMEM132B, TMEM47, TNFRSF1B, TNS2, TNXB, TOB2, TRIP6, TRPV3, TTYH1, UTRN, VIT, VSIR, WSB1, XKR4, ZEB2

Set: Nerve Unravel Aspects Schwann GSE90711 2
Study: GSE90711
